SFXN1
Homo sapiens, CM4AI KOLF21J CRISPRi Gene Perturbation Atlas, Harmonizome

Up-regulated genes (194):
SMIM31, CLEC2B, AQP6, LGALS4, DNAJC5G, CFAP65, GPAT2, SIGLEC5, PIK3AP1, PHB2, SOX1, CDH22, ADGRE3, POU3F2, TFAP2A, B4GALNT1, GSTM5, NCF1, PDYN, WDR17, GPR62, CPA2, ABCC2, SIK2, FADS6,
AQR, KRT86, MYPN, ATG12, GTSF1, ARMC5, TMEM191B, ZNF471, SPMAP1, SCAPER, IL12RB1, CALML5, CEP20, CATSPER1, S100P, TMEM238L, PATJ, PNMA8B, MUC5B, RGPD6, ARL15, SLC22A10, OR10A4, ZC2HC1A, NACA2,
ASIC3, DAND5, NR5A1, CHERP, STARD7, JAML, ITGA11, C9orf152, SPRR2F, PLA2G12B, SNTN, KCNF1, DEFB134, IL21R, C9, TCN1, TEX26, IGFL3, ZNF337, CFAP54, DNTT, RPUSD3, OTOL1, POLR2E, IL4,
NPY2R, ARHGAP27, ARK2C, SDR16C5, SFXN5, UBE2C, PCDH8, EIF4ENIF1, KCNC2, DLK1, SLC30A3, TLR9, SLC38A8, PGC, SLC25A34, COXFA4L2, CABP7, COL15A1, CLEC2A, COX7A1, TENT4A, FNDC1, RIIAD1, CHRNB3, SLC6A2,
TAF9B, TPH1, KCNK15, HHIPL2, ZFP92, HRG, ZNF202, GDF7, MMP13, PDE4A, ENTPD8, CD48, RASSF6, CYP21A2, C17orf78, PAX4, VTCN1, RBM15B, ING2, LRRC15, ADAM18, MOXD1, DKK4, ACY3, GP1BA,
OR5A1, ZMYND10, KCTD13, PDZD9, SCPEP1, VEGFC, DMAC2L, PCDHA3, GPR78, PVRIG, GJC2, ANKRD40CL, PCDHB1, CAPS, ALDH3A1, LRP8, EFCAB3, SPAM1, FBXO40, LGI1, SIGLEC6, CXCR2, ADAM2, FGF8, SPACA7,
ACOT12, MR1, SLC60A2, ERMN, GBP6, AKR1B15, C7, SLC15A5, LRG1, BHLHA15, SMIM45, PRR20G, SGPP2, PAX5, CTAGE1, ADGRG1, VPREB3, IFITM5, GRAPL, UNCX, DPF2, SAMD11, ZNF34, SLC17A8, ITIH2,
SATL1, ANKRD30A, AGXT2, NTRK1, ATP23, NIPAL4, BLK, APOBR, UCN, HMGN5, CHRNB2, GPR20, GPR26, PPP1R3G, AHSG, SUPV3L1, ZAP70, PTPN22, IL17B
